AD-39-QQ00_0.01uM
Homo sapiens, Harmonizome dataset NIBR DRUG-seq U2OS MoA Box Gene Expression Profiles

Dose=0.01uM, S-Methyl-L-thiocitrulline, Nitric Oxide Synthase Inhibitors targeting NOS3 (Novartis, 107968)

Link: https://pubchem.ncbi.nlm.nih.gov/compound/107968
Set type: drug perturbation
Association: gene-drug perturbation associations by differential expression of gene following drug perturbation
Measurement: gene expression by RNA-seq

Increased expression (1):
- BLVRB (biliverdin reductase B)
